Gene set: MGS1072 Murine C2C12 myotube 6d diff v 3d diff GSE51883
Species: Mus musculus
Database: Enrichr library SysMyo Muscle Gene Sets
Study: GSE51883
Set type: genes differentially expressed in disease samples or models against controls
Resource: http://sys-myo.rhcloud.com/

Down-regulated or lower (96):
Adam19, Akr1b8, Aldh1l2, Amotl1, Ankrd2, Armcx4, Atf3, Atp1a1, AU018091, B4galt4, BC051019, Cadm4, Ccdc86, Ccl9, Cdk2, Cfap52, Chac1, Chi3l1, Clic5, Creld1, Cxcl1, Cxcl5, Ddr1, Ddr2, Dhrs3,
Dipk2a, Dlgap4, Dync1i1, Ehd1, Eif1ad, Eif4ebp1, Erbb3, Esyt1, Fads3, Fap, Fbxo17, Fgf21, Flnc, Fzd5, Gatm, Gdf15, Glrp1, Glul, Gpt2, Il1r1, Itga6, Itga7, Lima1, Lpl, Marchf11,
Micall1, Mthfd2, Myh7, Myl9, Mylk4, Mymx, Myo18a, Myog, Ncam1, Nptx1, Nrbp2, Ogn, Patj, Pck2, Phf10, Phka2, Piezo1, Plac8, Ppfia4, Prickle1, Psat1, Psph, Ptn, Purb, Rgs2,
Rhobtb1, Rpgr, Sap30, Scrib, Septin11, Sertad4b, Shmt2, Sipa1l2, Slc29a1, Slc3a2, Slc7a1, Slc7a5, Sptan1, Synpr, Tm6sf1, Tpm2, Traf4, Tspan15, Vash2, Vasp, Wars1
